Organism: Homo sapiens
Source: Enrichr library L1000 Kinase and GPCR Perturbations
Set type: genes differentially expressed after knockdown, knockout, mutation or overexpression of the named gene
Resource: https://clue.io/

Up-regulated or higher (300):
ADAM29, ADAMTS6, ADORA1, AFF3, AFG2B, ALX4, ARHGAP35, ARL4D, ARMC7, ARSD, ASMT, ATP2B3, ATP8B3, ATRX, AVP, AVPR2, BCL2L10, BRD7P3, BTBD7, BTC, BTN2A3P, C10orf95, C19orf73, C22orf31, CALCR,
CALR, CATSPERB, CCDC57, CCDC87, CCT8L2, CD22, CD28, CDH22, CDIP1, CDK13, CDK5R1, CDK5RAP1, CELA2B, CFAP410, CHD2, CIAO3, CLDN14, CLSPN, COG2, CPA1, CPLANE2, CRACDL, CROCC, CRYGA, CTAGE11P,
CUL3, CUZD1, CYLC1, DCAF4, DDO, DDR1-DT, DHX16, DIPK2B, DKFZP547G183, DNAH2, DNAJA4, DNAJC4, DOCK5, DOP1A, DTNB, DUSP21, DYRK3, ECE1, EDA, EIF2B5, ELP6, EPM2A, EPOR, ERC2-IT1, ETV3,
FAM186A, FBXW10B, FER1L4, FGF23, FLJ11292, FLJ20712, FLJ21369, FOXE3, FOXH1, FRMPD4, FTCD, FXYD7, GADD45GIP1, GCNT4, GFM1, GIPR, GK2, GNAI1, GNGT1, GPR132, GPR135, GPR157, GPR50, GPR85, GPX5,
GSTT4, GUCY1A2, H2BC11, H2BC13, HES2, HFE, HGC6.3, HLA-A, HNF4A, HOXA6, HRH2, HS3ST3B1, HTR1A, HTR4, IDS, IL21, INE1, INO80D, INSRR, IQSEC3, ITGB1, IZUMO4, KHNYN, KIAA0040, KLF17P1,
KLHL35, KNL1, KPNA1, KRT19P2, KSR1, LAS1L, LCMT2, LINC00652, LOC100130354, LOC100507164, LOC284244, LOC57399, LPAL2, LRRC3, LYZL6, MAGEL2, MAPK13, MASP1, MAST2, MC1R, MCF2, MFAP1, MGAT5, MOGAT2, MRNIP,
MSH4, MTAP, MTNR1B, MUC8, MUL1, MYF5, MYL10, NCAPH2, NFATC4, NHLH1, NME7, NOCT, NOP14-AS1, NR6A1, NRL, NSUN7, NUDT7, NYX, ODAD2, OPN1SW, OPRM1, OR2H1, OR3A1, OR3A2, OR6A2,
OTOF, P2RX2, P2RX3, PACSIN3, PAPOLB, PARD3, PAWR, PCDHGA9, PDE6H, PDGFB, PEA15, PEF1, PEX16, PGK2, PGP, PHACTR1, PHAF1, PHEX, PHF24, PI4KB, PKD1L1-AS1, PKDREJ, PNLIPRP1, POLD4, PRDM5,
PRDX2, PROS1, PRUNE1, PSG1, PSG11, PSG9, PTH1R, PTPRJ, RAB3GAP2, RAP1GAP, RASSF8, RBBP9, RECQL5, RMND5B, RND3, RNF17, RPE65, RPS28, RUFY3, RXRB, S1PR2, SARDH, SCAND2P, SCN10A, SDK2,
SEMA3D, SENP5, SFRP5, SH2D3A, SHBG, SIRT4, SKIL, SLC12A4, SLC18A3, SLC34A1, SLC38A3, SLC4A5, SLC5A5, SLC6A16, SMAD5-AS1, SMG7-AS1, SMIM2, SNAI2, SNX17, SORBS2, SPACA1, SPAM1, SPG11, SSX5, ST3GAL4,
ST6GALNAC2, ST7L, SZRD1, TACR1, TADA3, TAGLN, TAS2R3, TBC1D29P, TBX1, TEX13A, TEX41, THRA, TLL1, TLL2, TMEM115, TMEM144, TMEM80, TNPO2, TOM1L2, TOX3, TP53AIP1, TPRA1, TRMT44, TRPM1, TSPAN2,
TSPY1, TSSK1B, TTC21B, TTLL5, TTPAL, TTTY2, TULP1, TXNRD3, USP29, VIPAS39, WDR25, WDTC1, WRNIP1, XAB2, XCR1, ZBTB17, ZFAND3, ZNF221, ZNF287, ZNF335, ZNF358, ZNF362, ZNF460, ZNF76, ZSWIM8

Down-regulated or lower (300):
NUDT21, MTMR10, VPS50, PRPSAP2, IGHG1, TSC22D4, HYDIN, KCTD7, CRYBB2, METTL16, RPLP0, TIMM17B, AGR2, INTS3, TRBV10-2, UBE2C, NPFF, COPS3, TPI1, ZZEF1, SPINT3, PBLD, LINC01587, TIAM1, DSCC1,
HRH3, USP46, IFFO1, KPTN, CYSLTR1, RNF8, GCGR, DHX34, EIF4G2, BNIP1, VSIG10, ZBTB14, VENTXP1, GFRA3, VPS4A, INPP5E, CCDC134, ZBTB7A, PCDHGC3, NOS2, SNRPA1, MVP, OAZ3, NMT2, FZD7,
PSIP1, CADM4, ZNF695, NTHL1, LARS2, RFX3, SPTLC1, ZCCHC4, LBX1, CD8B, NLE1, TUBGCP3, CHRNB3, SCLY, NUFIP1, VPS54, CIZ1, FOXN1, ANKMY1, H2BC3, SCIN, LOC79999, NTN3, COL11A2, GNAI2,
ADAM20, LGALS13, NCLN, DOLPP1, TRD, PIDD1, PSMD13, PTH, ETAA1, DBF4, TUBA8, GABRA6, P2RY10, IFNA21, RNF216, GPR31, RDH8, ZNF174, FMO6P, CNOT1, PPP4R3B, TBX10, AKAP7, TBXAS1, GRID2,
SNTB2, RBMY2FP, ZSCAN2, MCF2L-AS1, GABRG3, RPS6, POLR3E, MIS18A, GNAT1, IFNA10, POLRMT, HSPA8, SH2D3C, COG4, RPS12, PNLIPRP2, WNT8B, PRELID3A, MUC3B, EBF2, CDK2, ZBTB7B, SEC14L3, CDKL5, CARD10,
KIF25-AS1, C14orf93, BMP3, AMACR, LIN7B, HNRNPUL2, KLHL25, HGH1, CEACAM3, MAP3K6, GCAT, ZFTA, UPF3A, KRT37, TRAF6, UBE3A, DISC1, ADGRB3, SCRT1, LRRC37BP1, OR2F2, GNAT3, NMRK2, LFNG, HSP90AA1,
SAXO6, METAP2, PHTF1, NUP160, H3C1, IL26, RBM26, SEMA4G, SH2B1, HR44, SNRNP70, DNA2, TEX12, FBXO22, TRIM3, APBA1, FSCN1, DVL2, TMEM97, WIF1, QSER1, ZNF484, PKP3, TAOK3, DHX29,
CCL1, TOMM22, PRIM2, ASCL2, RPS3, ZBTB33, CNTNAP3B, DDX28, RXFP3, HAUS6, SORCS3, LRAT, ZNF197, ZNF613, GUSBP11, PHF2, NKTR, TRAV8-3, PRIM1, PIAS2, DDX19A, DCAF17, TNFRSF25, GARNL3, EIF5A2,
PUS1, SUV39H2, ALPI, GJA1, SPTBN5, MIER2, ANGEL2, ARSB, F12, NUDT13, KDM4C, CPN1, ZNF710, SLC25A42, CDC20, IL27RA, BMP8B, KIAA0586, MLXIP, TCP11L1, PXDN, TCF3, DNPH1, PAX7, IFNA7,
CHRNB4, CASS4, LRIT1, SFSWAP, SPATA6L, DPH5, GPATCH4, AQP6, PUS7L, WDHD1, CAMKMT, LOC100130741, GNB1L, STEAP1, TMOD2, PCYT1B, THAP11, SBNO2, RPL6, SMAD9, CACYBP, FAM66D, C1QL1, ADRA1D, PCDHA2,
ABCD2, GNG13, RBM34, RRN3P1, ITSN1, CEP192, CCNB2, KCNE1, LENEP, PCDHB17P, CDH8, CPSF6, SLC5A1, TFDP1, MEP1B, ANKRD40CL, LOC730227, PYY, ANKRD40, CLCN1, NRF1, EWSR1, CSK, MYO3A, MTOR,
VSX1, EXOG, QTRT2, LRRC14, SLC38A7, ARHGAP11A, ATXN8OS, DUS2, PHLDB1, RANBP1, CENPA, SP2, IFNA6, CES1, HABP4, NPY2R, GSC2, CRHR2, FAM204A, ATAD3A, CDH4, FH, ZNF227, GRM7, MTA2

Set: MAP2K1 knockdown 96h HA1E
